Gene set: Betamethasone dipropionate_Hs 766T
Species: Homo sapiens
Database: Harmonizome dataset Tahoe Therapeutics Tahoe 100M Perturbation Atlas
Description: Betamethasone dipropionate perturbation in Hs 766T cell line (Tahoe Therapeutics)
Set type: drug perturbation
Association: gene-drug perturbation associations by differential expression of gene following drug perturbation
Measurement: gene expression by RNA-seq

Increased expression (100):
- KRT6A (keratin 6A)
- FKBP5 (FKBP prolyl isomerase 5)
- HMGA2 (high mobility group AT-hook 2)
- MT2A (metallothionein 2A)
- TXNIP (thioredoxin interacting protein)
- POTEF (POTE ankyrin domain family member F)
- ITGB4 (integrin subunit beta 4)
- EFNA5 (ephrin A5)
- PHLDB2 (pleckstrin homology like domain family B member 2)
- NIBAN2 (niban apoptosis regulator 2)
- LAMB1 (laminin subunit beta 1)
- IRS2 (insulin receptor substrate 2)
- CAPRIN2 (caprin family member 2)
- ABLIM3 (actin binding LIM protein family member 3)
- BCL2L1 (BCL2 like 1)
- AHNAK (AHNAK nucleoprotein)
- AKAP13 (A-kinase anchoring protein 13)
- ABLIM2 (actin binding LIM protein family member 2)
- ZMYND8 (zinc finger MYND-type containing 8)
- NAV2 (neuron navigator 2)
- DOCK5 (dedicator of cytokinesis 5)
- BIRC3 (baculoviral IAP repeat containing 3)
- PLXNA2 (plexin A2)
- VCL (vinculin)
- THSD4 (thrombospondin type 1 domain containing 4)
- TNS4 (tensin 4)
- ITGA5 (integrin subunit alpha 5)
- ZHX3 (zinc fingers and homeoboxes 3)
- BCAR3 (BCAR3 adaptor protein, NSP family member)
- ZFHX3 (zinc finger homeobox 3)
- MSN (moesin)
- PLEC (plectin)
- MAP4K4 (mitogen-activated protein kinase kinase kinase kinase 4)
- CLMB (calcimembrin)
- MCL1 (MCL1 apoptosis regulator, BCL2 family member)
- MICAL2 (microtubule associated monooxygenase, calponin and LIM domain containing 2)
- TPM4 (tropomyosin 4)
- GLUL (glutamate-ammonia ligase)
- TNS3 (tensin 3)
- OSMR (oncostatin M receptor)
- NRCAM (neuronal cell adhesion molecule)
- SASH1 (SAM and SH3 domain containing 1)
- DOCK9 (dedicator of cytokinesis 9)
- ST6GALNAC3 (ST6 N-acetylgalactosaminide alpha-2,6-sialyltransferase 3)
- ALCAM (activated leukocyte cell adhesion molecule)
- UTRN (utrophin)
- ITGBL1 (integrin subunit beta like 1)
- SLCO4A1 (solute carrier organic anion transporter family member 4A1)
- LUZP1 (leucine zipper protein 1)
- INTS6 (integrator complex subunit 6)
- HSPA8 (heat shock protein family A (Hsp70) member 8)
- EGR1 (early growth response 1)
- TBC1D2 (TBC1 domain family member 2)
- RASAL2 (RAS protein activator like 2)
- LAMA5 (laminin subunit alpha 5)
- DNAH5 (dynein axonemal heavy chain 5)
- PTPN1 (protein tyrosine phosphatase non-receptor type 1)
- ZC3H12C (zinc finger CCCH-type containing 12C)
- HIVEP2 (HIVEP zinc finger 2)
- MLKL (mixed lineage kinase domain like pseudokinase)
- PITPNC1 (phosphatidylinositol transfer protein cytoplasmic 1)
- JPH2 (junctophilin 2)
- NPM1 (nucleophosmin 1)
- SCNN1A (sodium channel epithelial 1 subunit alpha)
- AFAP1L1 (actin filament associated protein 1 like 1)
- DIP2C (DIP2 acetate--CoA ligase C (putative))
- RIPOR2 (RHO family interacting cell polarization regulator 2)
- BCL9L (BCL9 like)
- ERGIC1 (endoplasmic reticulum-golgi intermediate compartment 1)
- RPL3 (ribosomal protein L3)
- SETX (senataxin)
- KLF9 (KLF transcription factor 9)
- TBC1D8 (TBC1 domain family member 8)
- FRMD4B (FERM domain containing 4B)
- SACK1A (scaffolding CK1 anchoring protein A)
- ETS1 (ETS proto-oncogene 1, transcription factor)
- MOSMO (modulator of smoothened)
- TEK (TEK receptor tyrosine kinase)
- FTH1 (ferritin heavy chain 1)
- HIPK2 (homeodomain interacting protein kinase 2)
- CLMP (CXADR like cell adhesion molecule)
- SCMH1 (Scm polycomb group protein homolog 1)
- SKI (SKI proto-oncogene)
- APPL2 (adaptor protein, phosphotyrosine interacting with PH domain and leucine zipper 2)
- ATP1A4 (ATPase Na+/K+ transporting subunit alpha 4)
- NPC1 (NPC intracellular cholesterol transporter 1)
- ADRB2 (adrenoceptor beta 2)
- PPP1R15A (protein phosphatase 1 regulatory subunit 15A)
- FMNL2 (formin like 2)
- RNF217 (ring finger protein 217)
- SRGAP1 (SLIT-ROBO Rho GTPase activating protein 1)
- LAMC2 (laminin subunit gamma 2)
- LTBR (lymphotoxin beta receptor)
- TSC22D1 (TSC22 domain family member 1)
- ITGA10 (integrin subunit alpha 10)
- CALB1 (calbindin 1)
- THBS1 (thrombospondin 1)
- LDLRAD3 (low density lipoprotein receptor class A domain containing 3)
- S100P (S100 calcium binding protein P)
- MYH9 (myosin heavy chain 9)

Decreased expression (100):
- GAPDH (glyceraldehyde-3-phosphate dehydrogenase)
- TIMP3 (TIMP metallopeptidase inhibitor 3)
- B2M (beta-2-microglobulin)
- S100A10 (S100 calcium binding protein A10)
- CLU (clusterin)
- TPT1 (tumor protein, translationally-controlled 1)
- NDRG1 (N-myc downstream regulated 1)
- CD44 (CD44 molecule (IN blood group))
- RPS21 (ribosomal protein S21)
- PTMA (prothymosin alpha)
- ANXA1 (annexin A1)
- ITGA6 (integrin subunit alpha 6)
- ERC2 (ELKS/RAB6-interacting/CAST family member 2)
- PGK1 (phosphoglycerate kinase 1)
- MEF2A (myocyte enhancer factor 2A)
- HLA-B (major histocompatibility complex, class I, B)
- EMP1 (epithelial membrane protein 1)
- RPS6 (ribosomal protein S6)
- STC1 (stanniocalcin 1)
- IL1RAPL1 (interleukin 1 receptor accessory protein like 1)
- RPLP2 (ribosomal protein lateral stalk subunit P2)
- GNAS (GNAS complex locus)
- RPS8 (ribosomal protein S8)
- RPS24 (ribosomal protein S24)
- ERO1A (endoplasmic reticulum oxidoreductase 1 alpha)
- RPS13 (ribosomal protein S13)
- RICTOR (RPTOR independent companion of MTOR complex 2)
- LMNA (lamin A/C)
- ATP1B1 (ATPase Na+/K+ transporting subunit beta 1)
- UBC (ubiquitin C)
- IFITM1 (interferon induced transmembrane protein 1)
- ESYT2 (extended synaptotagmin 2)
- TMSB4X (thymosin beta 4 X-linked)
- IFITM3 (interferon induced transmembrane protein 3)
- RPS25 (ribosomal protein S25)
- MYOF (myoferlin)
- FTL (ferritin light chain)
- CD55 (CD55 molecule (Cromer blood group))
- LDHA (lactate dehydrogenase A)
- YWHAB (tyrosine 3-monooxygenase/tryptophan 5-monooxygenase activation protein beta)
- RPL11 (ribosomal protein L11)
- RPS23 (ribosomal protein S23)
- HSPA5 (heat shock protein family A (Hsp70) member 5)
- KMT2E (lysine methyltransferase 2E (inactive))
- RBM39 (RNA binding motif protein 39)
- P4HA1 (prolyl 4-hydroxylase subunit alpha 1)
- MBNL2 (muscleblind like splicing regulator 2)
- MARCKS (myristoylated alanine rich protein kinase C substrate)
- NUCKS1 (nuclear casein kinase and cyclin dependent kinase substrate 1)
- IFI6 (interferon alpha inducible protein 6)
- KIAA1217 (KIAA1217)
- ARL6IP1 (ARL6 interacting reticulophagy regulator 1)
- RPL8 (ribosomal protein L8)
- GOLGA4 (golgin A4)
- SPAG9 (sperm associated antigen 9)
- MARCHF6 (membrane associated ring-CH-type finger 6)
- OGA (O-GlcNAcase)
- NFAT5 (nuclear factor of activated T cells 5)
- HSP90B1 (heat shock protein 90 beta family member 1)
- GPRC5A (G protein-coupled receptor class C group 5 member A)
- RPLP1 (ribosomal protein lateral stalk subunit P1)
- SCD (stearoyl-CoA desaturase)
- FNDC3B (fibronectin type III domain containing 3B)
- MORF4L2 (mortality factor 4 like 2)
- ITGA2 (integrin subunit alpha 2)
- RPL34 (ribosomal protein L34)
- TOP2A (DNA topoisomerase II alpha)
- S100A6 (S100 calcium binding protein A6)
- MDK (midkine)
- RPL23 (ribosomal protein L23)
- SH3BGRL3 (SH3 domain binding glutamate rich protein like 3)
- RPL12 (ribosomal protein L12)
- RPL32 (ribosomal protein L32)
- KDM6A (lysine demethylase 6A)
- DSTN (destrin, actin depolymerizing factor)
- S100A9 (S100 calcium binding protein A9)
- RPL19 (ribosomal protein L19)
- RPL27A (ribosomal protein L27a)
- PPDPF (pancreatic progenitor cell differentiation and proliferation factor)
- EXT1 (exostosin glycosyltransferase 1)
- PTP4A2 (protein tyrosine phosphatase 4A2)
- RPL35A (ribosomal protein L35a)
- IFI27 (interferon alpha inducible protein 27)
- RPL31 (ribosomal protein L31)
- RAB1A (RAB1A, member RAS oncogene family)
- RPS11 (ribosomal protein S11)
- CD99 (CD99 molecule (Xg blood group))
- RLF (RLF zinc finger)
- TRA2A (transformer 2 alpha homolog)
- JMJD1C (jumonji domain containing 1C)
- COPB1 (coat protein complex I subunit beta 1)
- CAV1 (caveolin 1)
- SUCO (SUN domain containing ossification factor)
- KDM3A (lysine demethylase 3A)
- SEC31A (SEC31 homolog A, COPII component)
- S100A11 (S100 calcium binding protein A11)
- SLC5A3 (solute carrier family 5 member 3)
- NAP1L1 (nucleosome assembly protein 1 like 1)
- DPM1 (dolichyl-phosphate mannosyltransferase subunit 1, catalytic)
- GLG1 (golgi glycoprotein 1)
